LJP006 MCF7 3H-BI-2536-3.33
Homo sapiens, Enrichr library LINCS L1000 Chem Pert

Set type: genes differentially expressed after treatment with a drug or compound
Resource: https://clue.io/

Up-regulated or higher (79):
- AGT (angiotensinogen)
- ALB (albumin)
- ALDOC (aldolase, fructose-bisphosphate C)
- ANKRD10 (ankyrin repeat domain 10)
- BTG2 (BTG anti-proliferation factor 2)
- C3 (complement C3)
- CALM1 (calmodulin 1)
- CDKN1C (cyclin dependent kinase inhibitor 1C)
- CEBPA (CCAAT enhancer binding protein alpha)
- CFB (complement factor B)
- CH25H (cholesterol 25-hydroxylase)
- DNAJB1 (DnaJ heat shock protein family (Hsp40) member B1)
- DSP (desmoplakin)
- DUSP1 (dual specificity phosphatase 1)
- EGR1 (early growth response 1)
- EIF5A (eukaryotic translation initiation factor 5A)
- EPCAM (epithelial cell adhesion molecule)
- FOSB (FosB proto-oncogene, AP-1 transcription factor subunit)
- G0S2 (G0/G1 switch 2)
- GADD45A (growth arrest and DNA damage inducible alpha)
- GADD45B (growth arrest and DNA damage inducible beta)
- GPX3 (glutathione peroxidase 3)
- H2AC6 (H2A clustered histone 6)
- H2BC12 (H2B clustered histone 12)
- H2BC12L (H2B clustered histone 12 like)
- H2BC21 (H2B clustered histone 21)
- H2BC5 (H2B clustered histone 5)
- H2BC8 (H2B clustered histone 8)
- HLA-DQA1 (major histocompatibility complex, class II, DQ alpha 1)
- HSPA1A (heat shock protein family A (Hsp70) member 1A)
- HSPA6 (heat shock protein family A (Hsp70) member 6)
- ID2 (inhibitor of DNA binding 2)
- IER5 (immediate early response 5)
- INSIG1 (insulin induced gene 1)
- ITIH2 (inter-alpha-trypsin inhibitor heavy chain 2)
- ITM2A (integral membrane protein 2A)
- JUN (Jun proto-oncogene, AP-1 transcription factor subunit)
- KIF2C (kinesin family member 2C)
- KLF4 (KLF transcription factor 4)
- LGMN (legumain)
- LOC100272216
- LYN (LYN proto-oncogene, Src family tyrosine kinase)
- MAF (MAF bZIP transcription factor)
- MAN2A1 (mannosidase alpha class 2A member 1)
- MT1E (metallothionein 1E)
- MT1F (metallothionein 1F)
- NEBL (nebulette)
- NEU1 (neuraminidase 1)
- NMU (neuromedin U)
- NOSIP (nitric oxide synthase interacting protein)
- NR4A1 (nuclear receptor subfamily 4 group A member 1)
- NT5E (5'-nucleotidase ecto)
- PDGFA (platelet derived growth factor subunit A)
- PEG10 (paternally expressed 10)
- PHLDA2 (pleckstrin homology like domain family A member 2)
- PMAIP1 (phorbol-12-myristate-13-acetate-induced protein 1)
- RGS10 (regulator of G protein signaling 10)
- RGS2 (regulator of G protein signaling 2)
- RSRP1 (arginine and serine rich protein 1)
- SERPINA1 (serpin family A member 1)
- SERPINA3 (serpin family A member 3)
- SERPINE2 (serpin family E member 2)
- SERPINF1 (serpin family F member 1)
- SGK1 (serum/glucocorticoid regulated kinase 1)
- SIK1 (salt inducible kinase 1)
- SLC1A4 (solute carrier family 1 member 4)
- SOX9 (SRY-box transcription factor 9)
- SRPX (sushi repeat containing protein X-linked)
- SRSF7 (serine and arginine rich splicing factor 7)
- TFPI2 (tissue factor pathway inhibitor 2)
- THBS2 (thrombospondin 2)
- TIPARP (TCDD inducible poly(ADP-ribose) polymerase)
- TMEM259 (transmembrane protein 259)
- TNC (tenascin C)
- TUBA1A (tubulin alpha 1a)
- TUBB2A (tubulin beta 2A class IIa)
- TUBB3 (tubulin beta 3 class III)
- TUSC3 (tumor suppressor candidate 3)
- UCP2 (uncoupling protein 2)

Down-regulated or lower (41):
- AKAP8 (A-kinase anchoring protein 8)
- APOD (apolipoprotein D)
- ATF1 (activating transcription factor 1)
- BEX1 (brain expressed X-linked 1)
- CRIM1 (cysteine rich transmembrane BMP regulator 1)
- CRISP3 (cysteine rich secretory protein 3)
- DUSP4 (dual specificity phosphatase 4)
- EIF4B (eukaryotic translation initiation factor 4B)
- EMX2 (empty spiracles homeobox 2)
- ENPP2 (ectonucleotide pyrophosphatase/phosphodiesterase 2)
- GABPB1 (GA binding protein transcription factor subunit beta 1)
- GBP1 (guanylate binding protein 1)
- GLUL (glutamate-ammonia ligase)
- HOXA10 (homeobox A10)
- KAT6B (lysine acetyltransferase 6B)
- KEAP1 (kelch like ECH associated protein 1)
- KRT13 (keratin 13)
- LPAR1 (lysophosphatidic acid receptor 1)
- MDK (midkine)
- MECOM (MDS1 and EVI1 complex locus)
- NCK2 (NCK adaptor protein 2)
- NRIP1 (nuclear receptor interacting protein 1)
- NUP62 (nucleoporin 62)
- PARP2 (poly(ADP-ribose) polymerase 2)
- PBX1 (PBX homeobox 1)
- PDE4D (phosphodiesterase 4D)
- PIK3C2B (phosphatidylinositol-4-phosphate 3-kinase catalytic subunit type 2 beta)
- PLPP3 (phospholipid phosphatase 3)
- PTGES (prostaglandin E synthase)
- QKI (QKI, KH domain containing RNA binding)
- RRS1 (regulator of ribosome synthesis 1)
- S100P (S100 calcium binding protein P)
- SLC2A5 (solute carrier family 2 member 5)
- SLC7A11 (solute carrier family 7 member 11)
- SMAD3 (SMAD family member 3)
- SUV39H1 (SUV39H1 histone lysine methyltransferase)
- TASOR2 (transcription activation suppressor family member 2)
- TNS3 (tensin 3)
- TOR1A (torsin family 1 member A)
- TSKU (tsukushi, small leucine rich proteoglycan)
- UCK2 (uridine-cytidine kinase 2)
